Organism: Mus musculus
Source: Enrichr library SysMyo Muscle Gene Sets
Set type: genes differentially expressed in disease samples or models against controls
Resource: http://sys-myo.rhcloud.com/

Down-regulated or lower (300):
Fignl1, Cks1b, Ppa1, Rcl1, Bzw2, Kif11, Asf1b, Timp1, Nfatc1, C1qbp, Xpot, Aspm, Nme1, Cdc6, Pkm, Cdc25c, Tsc22d1, Piga, Ngf, Wee1, Srsf2, Dnmt1, Orc6, Uhrf1, Cdk4,
Vegfa, Ruvbl2, Pimreg, Prkg2, Tacc3, Ube2t, Fxyd5, Gsto1, Ebna1bp2, H1f10, Nopchap1, Gtf2a2, Ttk, Chaf1b, Smc2, Prim1, Plk4, Plagl1, Mcm4, Mcm3, Lsm4, Cenpv, Spdl1, Haspin, Calm1,
Hnrnpd, Rps3, Phc2, Aprt, Srsf1, Ppan, Ncaph, Kif20a, Nop16, Rrp1b, Utp18, Tubg1, Tinagl1, Fen1, Chst2, Slc25a5, Clic1, Ptgs2, Trip13, Selenoh, Ssrp1, Hmga2, Wdr43, Bub1, Actr2,
Ndc80, Polr1e, Cd44, Cyrib, Arl4c, Racgap1, Nek2, Grem2, Srm, Ftsj3, Dusp9, Cdca4, Haus3, Flnb, Ccna2, Gmnn, Mre11a, Smad7, Prc1, Gsr, Rfc3, Gnl3, Dtymk, Klf10, Prps1,
Dnajc2, Rbm14, Kif4, Pprc1, Snrnp40, Thyn1, Foxm1, Mcm2, Abcb1b, Banf1, Ezr, Snrpa1, Pkp2, Ccnb1, Adpgk, Xpo1, Naa38, Rangap1, Nhp2, Iqgap1, Tes, Gar1, Mad2l1, Cip2a, Cdc45,
Abce1, Alyref, Smc4, Skil, Ipo5, Kif23, Serpinb2, G3bp1, Las1l, Nusap1, Adsl, Plaur, Rad51ap1, Epha2, Abcc1, Ifrd2, Aqp1, Tk1, Tcf19, Prdx6, Mrpl12, Rrm1, Lsm3, Nasp, Cdca8,
Acot7, Nop58, Nptx1, Smn1, Tkt, Id2, Chek1, Ezh2, Msn, Tagln2, AU020206, Acsl5, Gtse1, Dctpp1, Cenpa, Aurkb, Rfc4, Alcam, Rbbp7, Pola1, Ppp1r7, Rcc1, Gclm, Mcm5, Fosl1,
Coro1c, Rad51, Prim2, Slbp, Gjb3, Kras, Bcat1, Timcc, U2surp, Tars1, Lbr, Map2k3, Pdgfa, Shmt1, Zpr1, Rsl1d1, Diaph3, Vrk1, Kcnn4, Otud4, Tsr1, Nans, Grk6, Serpinf1, Vars1,
Rrs1, Fkbp5, Dnph1, Top2a, Ptgs1, Haus6, Aurka, Usp1, Fkbp4, Dcaf13, Pmf1, Nup85, Rpl7l1, Trim37, Bub3, Myc, Gnb4, Ssr1, Tipin, Ccnd1, Cdk1, Pa2g4, Mki67, Nucleolin, Hat1,
Hells, H2ax, Gcsh, Rpa1, Ect2, Por, Gtpbp4, Tyms, Uchl5, Cenpk, Ak2, Actl6a, Nsun2, Rcc2, Naa10, Kif2c, Aldh18a1, Rbl1, Dpy30, Zfp36l2, Mdm2, Rps6ka4, Nap1l1, Trim59, Hpf1,
Cdkn3, Dlgap5, Dock5, Kif22, Txnrd1, Lmnb1, Ccnb2, Esd, Iqgap3, Nudcd2, Hbegf, Tubb5, Mak16, Gm7809, Trp53, Areg, Rrm2, Plk1, Sfpq, Ugdh, Mis18bp1, Ccnf, Ddx21, 1810009A15Rik, Hnrnpll,
Sfxn1, Dck, Tomm70a, Rfc5, Ubqln2, Serpine1, Lsm2, Uck2, Eftud2, Nxt1, Dok1, Cdca7, Birc5, Pla2g4a, Cdc20, Anln, Gart, Fam162a, Uba2, Cdt1, Apex1, Topbp1, Ckap2, Grwd1, Hnrnpm

Gene list: MGS324 Murine prim myotube MyoD deficient 24h diff v 0h diff GSE10430
Study: GSE10430
